Gene list: CPC008 A549 6H-BRD-K42021584-10.0
Species: Homo sapiens
Database: Enrichr library LINCS L1000 Chem Pert
Set type: genes differentially expressed after treatment with a drug or compound
Resource: https://clue.io/

Up-regulated or higher (56):
ACSBG1, ADH5, ADSS2, AFF1, ALDH3A1, ARG2, ATP2B1, ATXN10, ATXN2L, C11orf71, C5, CCDC59, CCDC6, CDH3, CELSR1, CEP72, CERS4, CLCA2, CLN8, COPZ2, CSF2RA, DCAF11, DEGS1, DTX2, ERG,
FBXL12, HACD3, HAVCR1, HS2ST1, ICAM1, IFNW1, IL6ST, ITPR1, KCTD7, KLHDC8A, LEPR, MNAT1, NALF2, NQO2, PGM5, PKLR, PRCP, PTPN22, RFX1, RIMS2, RNASEH2A, SLC27A3, SLC29A1, SLC38A6, SLC5A6,
SOX11, SRCAP, TAF4, TBC1D1, TES, TRIM13

Down-regulated or lower (37):
ACAT1, ADCK2, AFM, AIMP2, ALX3, ANAPC5, APPBP2, ARHGAP22, ARID4B, ATG12, ATXN7L1, CACNA1I, CADM4, CCHCR1, CCND3, CDKAL1, CPNE6, EED, EGFR, FOXG1, FOXO4, GNAQ, GNAT1, HADHB, KLF3-AS1,
LYRM1, MYO1F, NMT1, NPM1, NRG1, PCM1, PPP6R1, PRSS23, PRY, STAT3, ZNHIT2, ZSCAN12
